Organism: Homo sapiens
Source: Enrichr library Table Mining of CRISPR Studies
Set type: hits from tables of published CRISPR screens

Genes (40):
ADAM10, AHCYL1, ANGPTL2, ASPN, ATF2, CCL5, CCNG1, DYNLT3, EST, FAS, FZD1, GDI2, GOLPH3, HNRNPR, IFIT1, IL6ST, KPNB1, MSN, MYO1C, NBR1, NR3C1, OGA, OSMR, P4HA1, PSMG2,
RAD21, RNF4, RTP4, RUNX1, SAA3P, SEC61A1, SERP1, SGPP1, SH3BGRL, SLC1A3, SRFBP1, TIMP2, TRIM35, VCL, VPS35

Gene list: Bmp mscs transcripts regulated list, PMC6997588 (Table3)
Study: PMC6997588
